Gene list: CPC014 HEPG2 6H-BRD-K76698671-10.0
Species: Homo sapiens
Database: Enrichr library LINCS L1000 Chem Pert
Set type: genes differentially expressed after treatment with a drug or compound
Resource: https://clue.io/

Up-regulated or higher (99):
- FERMT2 (FERM domain containing kindlin 2)
- AQP1 (aquaporin 1 (Colton blood group))
- INF2 (inverted formin 2)
- RBM8A (RNA binding motif protein 8A)
- DTX2 (deltex E3 ubiquitin ligase 2)
- COQ8A (coenzyme Q8A)
- LAP3 (leucine aminopeptidase 3)
- MPP3 (MAGUK p55 scaffold protein 3)
- TADA3 (transcriptional adaptor 3)
- LRTM1 (leucine rich repeat transmembrane protein 1)
- AKAP1 (A-kinase anchoring protein 1)
- NPEPL1 (aminopeptidase like 1)
- KCNK7 (potassium two pore domain channel subfamily K member 7)
- GAPDH (glyceraldehyde-3-phosphate dehydrogenase)
- GAS8-AS1 (GAS8 antisense RNA 1)
- AASS (aminoadipate-semialdehyde synthase)
- LEPR (leptin receptor)
- ARHGAP28 (Rho GTPase activating protein 28)
- APBB2 (amyloid beta precursor protein binding family B member 2)
- KCND3 (potassium voltage-gated channel subfamily D member 3)
- JPT2 (Jupiter microtubule associated homolog 2)
- REEP4 (receptor accessory protein 4)
- ACSF2 (acyl-CoA synthetase family member 2)
- ADAP1 (ArfGAP with dual PH domains 1)
- H4C4 (H4 clustered histone 4)
- UTP14A (UTP14A small subunit processome component)
- KLF9 (KLF transcription factor 9)
- PKP3 (plakophilin 3)
- HEMK1 (HemK methyltransferase 1, mitochondrial release factors N(5)-glutamine)
- GTF2H2B (general transcription factor IIH subunit 2B (pseudogene))
- APMAP (adipocyte plasma membrane associated protein)
- NTRK2 (neurotrophic receptor tyrosine kinase 2)
- OGT (O-linked N-acetylglucosamine (GlcNAc) transferase)
- ABCA1 (ATP binding cassette subfamily A member 1)
- ITM2B (integral membrane protein 2B)
- RPA1 (replication protein A1)
- IL27RA (interleukin 27 receptor subunit alpha)
- KNG1 (kininogen 1)
- CENPN (centromere protein N)
- TBC1D1 (TBC1 domain family member 1)
- NPRL3 (NPR3 like, GATOR1 complex subunit)
- MAP2K7 (mitogen-activated protein kinase kinase 7)
- BBS4 (Bardet-Biedl syndrome 4)
- FGFR4 (fibroblast growth factor receptor 4)
- ASAP2 (ArfGAP with SH3 domain, ankyrin repeat and PH domain 2)
- JAG1 (jagged canonical Notch ligand 1)
- AKAP13 (A-kinase anchoring protein 13)
- HSPA1L (heat shock protein family A (Hsp70) member 1 like)
- DUSP7 (dual specificity phosphatase 7)
- HSPA13 (heat shock protein family A (Hsp70) member 13)
- STK39 (serine/threonine kinase 39)
- IL16 (interleukin 16)
- NQO2 (N-ribosyldihydronicotinamide:quinone dehydrogenase 2)
- EIF3K (eukaryotic translation initiation factor 3 subunit K)
- RAC2 (Rac family small GTPase 2)
- OR7C1 (olfactory receptor family 7 subfamily C member 1)
- OR7A5 (olfactory receptor family 7 subfamily A member 5)
- HTR5A (5-hydroxytryptamine receptor 5A)
- LAX1 (lymphocyte transmembrane adaptor 1)
- ACSBG1 (acyl-CoA synthetase bubblegum family member 1)
- COLGALT2 (collagen beta(1-O)galactosyltransferase 2)
- RREB1 (ras responsive element binding protein 1)
- TM9SF2 (transmembrane 9 superfamily member 2)
- SNAP25 (synaptosome associated protein 25)
- BNC2 (basonuclin zinc finger protein 2)
- PGGT1B (protein geranylgeranyltransferase type I subunit beta)
- PRPF4 (pre-mRNA splicing tri-snRNP complex factor PRPF4)
- ITGB1 (integrin subunit beta 1)
- TFDP2 (transcription factor Dp-2)
- DNAI2 (dynein axonemal intermediate chain 2)
- MAP3K12 (mitogen-activated protein kinase kinase kinase 12)
- PKLR (pyruvate kinase L/R)
- LGR4 (leucine rich repeat containing G protein-coupled receptor 4)
- OR2W1 (olfactory receptor family 2 subfamily W member 1)
- ITCH (itchy E3 ubiquitin protein ligase)
- KPNB1 (karyopherin subunit beta 1)
- ADRA1A (adrenoceptor alpha 1A)
- ADSL (adenylosuccinate lyase)
- BTBD3 (BTB domain containing 3)
- NPHP4 (nephrocystin 4)
- CYLD (CYLD lysine 63 deubiquitinase)
- OLFML1 (olfactomedin like 1)
- ATP2C1 (ATPase secretory pathway Ca2+ transporting 1)
- LOC440434
- BAHCC1 (BAH domain and coiled-coil containing 1)
- CD163 (CD163 molecule)
- FKBP1A (FKBP prolyl isomerase 1A)
- KPNA6 (karyopherin subunit alpha 6)
- PPIA (peptidylprolyl isomerase A)
- CCDC81 (coiled-coil domain containing 81)
- SLC5A6 (solute carrier family 5 member 6)
- FDFT1 (farnesyl-diphosphate farnesyltransferase 1)
- ZNF365 (zinc finger protein 365)
- CMAS (cytidine monophosphate N-acetylneuraminic acid synthetase)
- GABRB3 (gamma-aminobutyric acid type A receptor subunit beta3)
- KIF5C (kinesin family member 5C)
- IL17RC (interleukin 17 receptor C)
- MAGOHB (mago homolog B, exon junction complex subunit)
- CARMIL1 (capping protein regulator and myosin 1 linker 1)

Down-regulated or lower (67):
ZNF84, ZNHIT1, ADCY2, ZNF839, ZZEF1, FERMT2, DAXX, CELSR3, ALDOB, BLTP2, DHRS7, EVPL, ADRB3, PRB1, EIF2D, DHRS2, FKBP4, ARHGAP28, GPAA1, ZP2, CDK16, DENND3, CYP1A1, INPP1, BFAR,
ZRSR2, CA12, ZNF93, ETHE1, CREBBP, ZSCAN12, ZNRF4, PPP1R17, PFKL, CYFIP1, MELK, CD164, GNPDA1, DOCK6, HCG4B, ZYX, AMACR, ASS1, ARHGAP26, ATF4, PTPN12, TFDP1, ARIH2, CD69, MICALL1,
OGDH, HSPH1, CPS1, ZSCAN16, EHD1, CTTN, HLA-F-AS1, STAT3, RAI14, NR1H2, FPGT, CALCRL, DIAPH1, DKFZP547G183, ARHGAP15, TNFRSF4, EBLN2
